Organism: Homo sapiens
Source: Enrichr library LINCS L1000 Chem Pert
Set type: genes differentially expressed after treatment with a drug or compound
Resource: https://clue.io/

Up-regulated or higher (48):
- PPP2R5B (protein phosphatase 2 regulatory subunit B'beta)
- NPAS2 (neuronal PAS domain protein 2)
- DECR2 (2,4-dienoyl-CoA reductase 2)
- H2BC8 (H2B clustered histone 8)
- HTR3A (5-hydroxytryptamine receptor 3A)
- CRELD2 (CRELD disulfide isomerase 2)
- WSB2 (WD repeat and SOCS box containing 2)
- CALU (calumenin)
- NQO2 (N-ribosyldihydronicotinamide:quinone dehydrogenase 2)
- MTMR8 (myotubularin related protein 8)
- MRM2 (mitochondrial rRNA methyltransferase 2)
- AGK (acylglycerol kinase)
- PKLR (pyruvate kinase L/R)
- HSPA13 (heat shock protein family A (Hsp70) member 13)
- TMT1A (thiol methyltransferase 1A)
- TAFAZZIN (tafazzin, phospholipid-lysophospholipid transacylase)
- WFDC8 (WAP four-disulfide core domain 8)
- KIAA0509
- LIMCH1 (LIM and calponin homology domains 1)
- MPZL1 (myelin protein zero like 1)
- SPICE1 (spindle and centriole associated protein 1)
- ATG4A (autophagy related 4A cysteine peptidase)
- HAX1 (HCLS1 associated protein X-1)
- LAMB4 (laminin subunit beta 4)
- MEAK7 (MTOR associated protein MEAK7)
- TAPBPL (TAP binding protein like)
- SLC26A1 (solute carrier family 26 member 1)
- CEBPZ (CCAAT enhancer binding protein zeta)
- PTMA (prothymosin alpha)
- GNL3L (G protein nucleolar 3 like)
- SOX11 (SRY-box transcription factor 11)
- CNPY3 (canopy FGF signaling regulator 3)
- NOX4 (NADPH oxidase 4)
- OPRM1 (opioid receptor mu 1)
- RREB1 (ras responsive element binding protein 1)
- CACNA1G (calcium voltage-gated channel subunit alpha1 G)
- PUS7L (pseudouridine synthase 7 like)
- CTNNAL1 (catenin alpha like 1)
- ARHGEF12 (Rho guanine nucleotide exchange factor 12)
- WNT7A (Wnt family member 7A)
- IFNAR1 (interferon alpha and beta receptor subunit 1)
- HBB (hemoglobin subunit beta)
- ITM2B (integral membrane protein 2B)
- MPP3 (MAGUK p55 scaffold protein 3)
- SIGLEC8 (sialic acid binding Ig like lectin 8)
- ABCA1 (ATP binding cassette subfamily A member 1)
- KCND3 (potassium voltage-gated channel subfamily D member 3)
- DNAJB4 (DnaJ heat shock protein family (Hsp40) member B4)

Down-regulated or lower (42):
ABHD5, ADAMTS13, ADAMTS2, AKAP8L, AMIGO2, AMMECR1, AP3S2, ARMCX6, ASAP3, ASIC3, ASMT, ATP5PD, ATXN7L1, BAZ1B, C6orf62, CACNB1, CCNC, CDH2, CEBPE, CEP135, CHRNG, CLDN7, CLDND1, CMPK1, CNPPD1,
CPNE3, CSTF1, CTNNA1, CTNND1, DLEC1, FAM163A, FOSL1, LHFPL6, NCK2, NOP14-AS1, NUMA1, PRKACA, SLC25A16, SLC35F6, TRAPPC11, VCL, ZNF862

Gene set: CPC018 ASC 24H-gabexate mesylate-10.0
